Gene set: Insm1 Delamination Down-Regulation Adherens GSE109709 1
Species: Mus musculus
Database: Enrichr library RNAseq Automatic GEO Signatures Mouse
Study: GSE109709
Set type: genes differentially expressed between conditions of a GEO RNA-seq study

Up-regulated or higher (250):
6430548M08Rik, Abca7, Abcc8, Abracl, Adamtsl3, Adcyap1, Adgrg1, Aff3, Ago1, Ankrd13a, Anks1, Ano8, Apc2, Arhgef2, Arhgef25, Arid1b, Ark2c, Asxl3, Atp1a3, Bahcc1, Basp1, Baz2a, Bcar1, Bcl11a, Bcl11b,
Bdh1, Cabp7, Ccdc88c, Cdh8, Celsr2, Celsr3, Cep170b, Cfap20dc, Chd3, Chga, Chrnb2, Cited2, Cldn3, Clip3, Clmp, Clvs1, Cmip, Coro2b, Cotl1, Cpeb2, Cxcl12, Cyth2, Dbn1, Dchs1, Ddah2,
Ddhd1, Ddr1, Dll3, Dnaaf9, Dtx1, Dusp26, Dysf, Elovl7, Emx1, Epha3, Ephb6, F2r, Fam171a2, Fau, Fbrsl1, Fbxo32, Fgf11, Fhod3, Foxg1, Foxo1, Foxp4, Fscn1, Gdap1l1, Gdpd5, Gm4459,
Gmip, Gpc2, Gpc5, Gse1, H2ac7, Hba-x, Hbb-bh1, Hdac5, Hectd4, Hip1r, Igfbpl1, Igsf21, Igsf8, Il17ra, Insm1, Itm2b, Itpk1, Jarid2, Jund, Kcnb2, Kcnn1, Kdm1a, Kdm6b, Kif21b, Klhl35,
L1cam, Lhx2, Ly6g6e, Marcksl1, Med24, Mfng, Mgat5b, Mn1, Morn4, Mpv17l2, Mtcl2, Mtcl3, Mtus1, Mx2, Mxi1, Mycl, Nav1, Nav2, Ncan, Ndst3, Negr1, Neurod1, Neurod6, Nfasc, Nhlh1,
Nnat, Myc, Nptx1, Nrep, Nrn1, Nrp1, Nuak1, Numbl, Nxph4, Nyap1, Orai1, Pak5, Palm, Papolb, Pard6g, Parp6, Pcdh17, Pcdh7, Pcdhgb7, Pclo, Pcp4, Pdia6, Pdk2, Pdzrn3, Phf21b,
Picalm, Pim3, Plch2, Plcl1, Plekhf2, Plxna4, Podxl2, Pou3f1, Ppib, Ppp1r18, Ppp1r9b, Ppp2r1b, Ppp2r3a, Prmt6, Prr36, Ptprk, Ptprs, Pxylp1, Qser1, Rab3a, Rab6b, Rai1, Rai2, Ralgds, Rbfox3,
Rbm15b, Rcor2, Rem2, Rere, Rgmb, Rnd2, Rnf24, Robo2, Rorc, Rtn2, Rundc3a, Cabp1, Samd14, Samd4b, Satb2, Scg3, Scrt2, Sdc3, Sema6c, Sema6d, Serinc2, Serping1, Sgpl1, Slc17a7, Slc29a4,
Slc30a10, Slc38a7, Smarcd1, Smarcd2, Smox, Sox11, Spire2, Sptbn2, Srrm2, Srrm4, Sstr2, St3gal2, Stmn1, Syn2, Tagln3, Tecpr1, Tenm4, Tes, Tgtp2, Th, Tmeff1, Tmem106a, Tmem151b, Tmem176b, Tnrc18,
Tpd52, Traf4, Trib2, Trp53i11, Trp53inp2, Tsc22d1, Ttc28, Tuba1a, Tuba4a, Tubb3, Ubald2, Uchl1, Ulk1, Unc45a, Unc5d, Ust, Vat1, Wbp2, Xkr7, Ypel3, Zfp319, Zfp358, Zfp579, Zswim4, Zswim5

Down-regulated or lower (250):
1110032F04Rik, Ablim1, Abtb3, Acss1, Adamts18, Adamts3, Add3, Adgrb2, Adk, Aif1l, Ajuba, Ak4, Alcam, Aldoc, Anks1b, Arhgap5, Atp1a1, Atp1a2, B3gat1, Bcl2, Bend6, Brinp1, Cacna1e, Cacna2d3, Camk1d,
Camk2b, Camk2d, Camkv, Cap2, Ccbe1, Ccn1, Ccn2, Cdca7, Cdh13, Cdon, Chst1, Clec2l, Clip1, Clybl, Col2a1, Creb5, Cspg5, Ahrr, Daam2, Dab1, Dact1, Dbi, Ddah1, Dlgap1, Dmd,
Dmtn, Dnmt3a, Dtl, Dtx4, Dusp16, Dync1i1, Ednrb, Egfem1, Eln, Emid1, Fabp7, Fam124a, Fat4, Fbn2, Fgf13, Fgfbp3, Fgfr1, Fgfr2, Fgfr3, Fhl1, Fkbp9, Flnb, Fstl4, Fzd9, Galnt9,
Gas1, Gas7, Gja1, Glo1, Glra2, Gnai1, Gpr139, Gpr156, Gpr176, Gpr22, Grb10, Grik3, Grin2b, Gsg1l, Heatr5a, Hivep2, Id4, Idi1, Igfbp5, Il6st, Islr2, Itgb8, Jun, Kazn, Kbtbd11,
Kcna1, Kcnh7, Kcnv1, Kctd12, Kif26a, Kirrel3, Kitl, Klf6, Lama1, Lamb2, Ldb2, Ldha, Lifr, Lmo3, Lpl, Lrfn5, Mafk, Magee2, Mapt, Marchf4, Mcidas, Mcm3, Mcm4, Mdga2, Mef2c,
Megf10, Mfge8, Mgll, Mpped2, Nap1l5, Ncam1, Ndrg1, Ndrg2, Nedd4, Nes, Nfil3, Nin, Nlgn1, Notch2, Npm1, Nptxr, Nr2e1, Nrcam, Nrg3, Ntm, Ntrk2, Ntsr1, Opcml, Osbp2, P3h2,
Parva, Pawr, Pcdh19, Pde1a, Pde4b, Pdgfc, Pdpn, Pea15a, Peg12, Phactr2, Phf24, Phgdh, Plekha7, Plekhg4, Plk2, Plpp3, Plxnc1, Plxnd1, Pon2, Ppp1r1a, Ppp2r2c, Prokr1, Prrg3, Psat1, Ptn,
Ptpro, Ptprz1, Pygb, Rabgap1l, Rasgrf1, Rbm20, Rbm24, Rcn1, Rest, Rgcc, Robo1, Rprm, Rspo3, Runx1t1, S1pr1, Scara3, Schip1, Scn2a, Sema5b, Sema6a, Sla, Sft2d2, Sh3bp4, Sh3gl2, Sh3rf3,
Shc3, Shisal1, Shroom2, Slc1a3, Slc22a23, Slc4a2, Slc5a3, Slc6a15, Slit1, Snap23, Sox21, Sox8, Sox9, Sparc, Spock1, Spred1, Sv2b, Sybu, Tacc1, Tafa5, Tanc1, Tbc1d4, Tfap2c, Thbs1, Timp2,
Tll2, Tlr6, Tmem132b, Tmtc1, Tmtc4, Tnc, Tnfrsf19, Tox, Tox3, Tspan18, Ttyh1, Tubb2a, Unc5a, Vat1l, Veph1, Vim, Vit, Wwtr1, Yap1, Ybx1, Ybx3, Zdhhc15, Zfp36l1, Zfp423, Zic5
